Facilitates Quantitative Cd8 Tox-Overexpression GSE120364 1
Homo sapiens, Enrichr library RNAseq Automatic GEO Signatures Human

Study: GSE120364
Set type: genes differentially expressed between conditions of a GEO RNA-seq study

Up-regulated or higher (250):
CHST11, HNRNPD, NPM1, FBL, MT1X, LTB, TKT, TBC1D10C, STK39, MGAT4A, MCM6, STRBP, SF3B3, LA16C-306E5.2, MCM3, FAF1, NSD2, TOMM20, WDR76, ZC3H12D, HSPA5, RPS5, TCF7, NBPF8, NUP210,
MEMO1, RBBP4, RPL22L1, CD5, HNRNPL, PARK7, ZFP36L2, HNRNPA1, PHKA2, VMP1, ATP1A1, GIMAP4, EEF1B2, RPS11, PNMA2, HSPD1, PABPC1, CDK5R1, DOCK2, CD4, EIF4A2, PPIB, CMSS1, TTC3, BZW2,
PRXL2B, RPS18, DDIT4L, SLC1A5, H2AZ1, HPRT1, HS2ST1, HNRNPH1, CD28, NUDCD1, CD40LG, SCFD2, IRF2BP2, SND1, PITPNC1, SNRPE, PCBP2, SLA, RBM3, KIF21B, RORC, PTPRC, LCK, NAB2, ENOPH1,
ACTB, MT1H, RACK1, NELL2, CTLA4, HNRNPR, CHAC1, HUWE1, TOX, EEF1A1, EIF2S3, LBH, PFAS, LYPLA1, EGR3, MATCAP1, POLR3G, ANKHD1, PPM1M, HILPDA, HNRNPH3, CETN3, RFTN1, NME1, MT1G,
RPLP2, MAF, TRIB3, RP11-574F21.3, PIM1, IQCB1, HNRNPA3, SRSF9, UBE2E1, TWF2, HLTF, IVNS1ABP, FKBP11, SERPINE2, LRRCC1, SEPTIN9, ANP32A, STING1, MDN1, JAML, HSPE1, RPL12, GPHN, NASP, KLF13,
ZBED2, IARS1, MALT1, HSP90AB1, RPL13A, HMGB1, TAGAP, CDCA7, CISH, CIT, C3orf18, PFDN6, LRBA, ASIC1, EIF3C, SRSF1, TCEA1, SET, MAN2A1, PFKM, PM20D2, STIM1, PTMA, CDK4, NUCLEOLIN,
ANP32E, DUT, UTP18, COL6A3, IL16, LEF1, WIPF1, TIGIT, EIF4B, MATK, CBX3, RRM2, CD6, HERPUD1, CAMK1D, ANO6, RAP1A, PAICS, XPOT, TMEM131L, RFC3, RPL3, RPL10, ANP32B, ARHGAP35,
STK17B, PSPH, ZDHHC18, ATP8A1, ETS1, GIMAP7, PSIP1, EML4, TMEM273, TMEM243, PPA1, PKP4, UPP1, CNOT6L, APEX1, DMC1, RPS14, POLA1, NAP1L1, XRCC5, PDE4D, PBXIP1, NEIL2, HNRNPK, DGKA,
PPP1CC, CD22, SPIDR, HSPA8, PRMT1, APP, DDIT4, CYFIP2, TCOF1, FKBP4, SLC38A2, PDIA6, FKBP5, TNFRSF4, BCAP31, CD3E, RPL17, EPRS1, SLC35F3, ITK, EIF1, HSPA9, WDR59, IPO5, GMPS,
CHCHD3, IL23A, RNF157, SKAP1, SPOCK2, LDHB, VWA8, SLC2A3, HAVCR2, SLAMF6, SARS1, FUT8, PRKDC, LRPPRC, EIF5A, IRF4, MTHFD1, VPS13B, AARS1, HSP90B1, HNRNPA2B1, ARL4C, TOPBP1, RPS10, DOCK9

Down-regulated or lower (250):
MT-CO3, MT-ND3, CCDC57, SAMD9, TRIM56, AHRR, CRY2, E2F7, APOBEC3C, TRIM25, IFIT2, SERPINE1, INSIG1, SAMD9L, BNIP3, ASB2, GNA13, ATF3, PLXNB2, GLIPR1, MT-ND1, ATP8B4, APOL2, LAMP3, OAS2,
MRPS18A, ZC3H12A, APOBEC3G, GLUL, HLA-E, PLSCR1, ZBTB1, POLR2A, ADAR, EIF2AK2, IGF1, MTATP6P1, MTRNR2L6, FAM107B, CD164, BLOC1S2, TENT5A, CYP1A1, CHMP5, CSRNP2, AP003419.11, PTGS2, MTRNR2L1, EPSTI1, ISG15,
PML, TNFSF10, CDK12, SORD2P, PPP1R15A, VIM, PTGER4, CTD-2535L24.2, MR1, RRAD, LRRN3, TKTL1, BRCA2, MT-ATP8, DDB2, KMT2B, RUNX1, CXCL10, RLF, DDX60L, PARP14, TAP1, AFF4, EHD4, RSAD2,
EPC1, MT-ND2, CXCL8, CMPK2, MTRNR2L8, IFI44, IL12RB2, SERTAD1, APOBEC3H, DDX41, RNF25, CEACAM1, MT-ND4L, ERCC4, BST2, NAPA, TRIM21, PHLDA3, SMG6, SLAMF7, ZMAT3, CYP1B1, PGAP1, EPOP, APOBEC3F,
IRF9, HMOX1, DDX60, ZNF335, NRP2, NUB1, LPXN, PARP12, NQO1, MAPK6, DTHD1, AMPD3, HCFC1, PRF1, WDFY1, JUN, NCF4, DHX58, COXFA4L3, ZNFX1, TRAFD1, HERC5, TRANK1, IL9R, MX1,
RIGI, PIDD1, GPR55, GPR15, MDM2, CD96, BCLAF1, IFIH1, OAS1, PRDM1, KDM3A, PNPT1, CYP4F3, SMTNL1, KPNA2, SERPINB9, STAT2, MYD88, FTL, TFE3, SHISA5, BRD2, GZMA, LGALS9, OAS3,
CRTAM, IFI6, TRIM22, CCL22, STAT1, MT-ATP6, PARP10, TFRC, PHF11, ZC3HAV1, RNF114, TXNRD1, PPM1D, CTSO, HSPA1B, MX2, RICTOR, CNP, ANKRD52, CDH1, OASL, HERC6, AL365273.1, ZSCAN25, N4BP1,
CLEC4F, TNFSF13B, ABRAXAS2, MT-ND5, SPATS2L, MAFG, MT-ND4, STAMBP, MTRNR2L12, FBXO39, HSH2D, XAF1, TNFRSF10D, PHLDA1, DTX3L, IFIT1, FDXR, SSTR3, RTP4, ITGA1, PLK2, TRIM26, NMI, UBE2L6, GBP1,
PLOD2, IRF7, NFKBIZ, ABTB2, PARP9, SLC7A6OS, IGFBP3, NEU1, CCDC71L, CDKN1A, IFITM1, KIAA1671, PMAIP1, TNFSF4, SQSTM1, ZBTB17, ISG20, DNTTIP2, TMEM222, IFIT3, MT-ND6, CD70, CREM, CLEC2D, RRM2B,
CARINH, CAPN2, GADD45B, SHFL, FAM111B, IFI44L, TANK, SLFN5, IFI35, IFIT5, ELOA, RBBP6, SAT1, CCAR1, MT-CO1, TRIM5, HELZ2, MT-CO2, DPP4, ZC3H12C, MT-CYB, CD38, USP18, DHX30, GCNT1
